Organism: Homo sapiens
Source: Enrichr library LINCS L1000 Chem Pert
Set type: genes differentially expressed after treatment with a drug or compound
Resource: https://clue.io/

Up-regulated or higher (73):
- AIF1 (allograft inflammatory factor 1)
- ALB (albumin)
- ARG1 (arginase 1)
- ARMCX1 (armadillo repeat containing X-linked 1)
- ARMCX2 (armadillo repeat containing X-linked 2)
- ARPP19 (cAMP regulated phosphoprotein 19)
- ASNS (asparagine synthetase (glutamine-hydrolyzing))
- AZGP1 (alpha-2-glycoprotein 1, zinc-binding)
- BBOX1 (gamma-butyrobetaine hydroxylase 1)
- BCL2A1 (BCL2 related protein A1)
- CA12 (carbonic anhydrase 12)
- CALB1 (calbindin 1)
- CCL20 (C-C motif chemokine ligand 20)
- CFB (complement factor B)
- CHI3L1 (chitinase 3 like 1)
- CLEC11A (C-type lectin domain containing 11A)
- COL1A2 (collagen type I alpha 2 chain)
- COL3A1 (collagen type III alpha 1 chain)
- CPE (carboxypeptidase E)
- CXCL8 (C-X-C motif chemokine ligand 8)
- DEFB1 (defensin beta 1)
- DNAJB9 (DnaJ heat shock protein family (Hsp40) member B9)
- EAPP (E2F associated phosphoprotein)
- EPM2AIP1 (EPM2A interacting protein 1)
- ERBB4 (erb-b2 receptor tyrosine kinase 4)
- ESR1 (estrogen receptor 1)
- FAM8A1 (family with sequence similarity 8 member A1)
- GLUL (glutamate-ammonia ligase)
- GPRASP1 (G protein-coupled receptor associated sorting protein 1)
- HMOX1 (heme oxygenase 1)
- HP (haptoglobin)
- HSPA1A (heat shock protein family A (Hsp70) member 1A)
- HSPA6 (heat shock protein family A (Hsp70) member 6)
- IGFBP3 (insulin like growth factor binding protein 3)
- INSR (insulin receptor)
- JMJD6 (jumonji domain containing 6, arginine demethylase and lysine hydroxylase)
- KCNJ2 (potassium inwardly rectifying channel subfamily J member 2)
- KLF10 (KLF transcription factor 10)
- KLHL21 (kelch like family member 21)
- LOC390940
- MAFB (MAF bZIP transcription factor B)
- MMP9 (matrix metallopeptidase 9)
- MXRA5 (matrix remodeling associated 5)
- NCK1 (NCK adaptor protein 1)
- NELL2 (neural EGFL like 2)
- NOX4 (NADPH oxidase 4)
- PDCD4 (programmed cell death 4)
- PECAM1 (platelet and endothelial cell adhesion molecule 1)
- PECR (peroxisomal trans-2-enoyl-CoA reductase)
- PEG3 (paternally expressed 3)
- PLEK (pleckstrin)
- POSTN (periostin)
- RORA (RAR related orphan receptor A)
- SAMSN1 (SAM domain, SH3 domain and nuclear localization signals 1)
- SCD (stearoyl-CoA desaturase)
- SCG5 (secretogranin V)
- SELENOP (selenoprotein P)
- SERPINF1 (serpin family F member 1)
- SOD2 (superoxide dismutase 2)
- SPRY1 (sprouty RTK signaling antagonist 1)
- SRPRA (SRP receptor subunit alpha)
- STEAP1 (STEAP family member 1)
- STK10 (serine/threonine kinase 10)
- SYT1 (synaptotagmin 1)
- THBS4 (thrombospondin 4)
- THY1 (Thy-1 cell surface antigen)
- TM7SF2 (transmembrane 7 superfamily member 2)
- TMEM259 (transmembrane protein 259)
- TRPS1 (transcriptional repressor GATA binding 1)
- VTCN1 (V-set domain containing T cell activation inhibitor 1)
- XIST (X inactive specific transcript)
- ZNF331 (zinc finger protein 331)
- ZNF91 (zinc finger protein 91)

Down-regulated or lower (59):
- ADAM10 (ADAM metallopeptidase domain 10)
- ADGRG6 (adhesion G protein-coupled receptor G6)
- AKR1B1 (aldo-keto reductase family 1 member B)
- ALCAM (activated leukocyte cell adhesion molecule)
- ALDH1A3 (aldehyde dehydrogenase 1 family member A3)
- AMIGO2 (adhesion molecule with Ig like domain 2)
- ANXA3 (annexin A3)
- AQP3 (aquaporin 3 (Gill blood group))
- ARHGAP29 (Rho GTPase activating protein 29)
- ARNT2 (aryl hydrocarbon receptor nuclear translocator 2)
- C2CD5 (C2 calcium dependent domain containing 5)
- CCND1 (cyclin D1)
- CD24 (CD24 molecule)
- CD58 (CD58 molecule)
- CDC20 (cell division cycle 20)
- CDH3 (cadherin 3)
- CEMIP2 (cell migration inducing hyaluronidase 2)
- COTL1 (coactosin like F-actin binding protein 1)
- DHRS2 (dehydrogenase/reductase 2)
- DKK1 (dickkopf Wnt signaling pathway inhibitor 1)
- EGFR (epidermal growth factor receptor)
- FBLN1 (fibulin 1)
- FN1 (fibronectin 1)
- GPRC5A (G protein-coupled receptor class C group 5 member A)
- HEG1 (heart development protein with EGF like domains 1)
- IGFBP4 (insulin like growth factor binding protein 4)
- IGFBP5 (insulin like growth factor binding protein 5)
- ITGB5 (integrin subunit beta 5)
- KAZN (kazrin, periplakin interacting protein)
- KLF4 (KLF transcription factor 4)
- KRT18 (keratin 18)
- KRT7 (keratin 7)
- LGALS3BP (galectin 3 binding protein)
- LIMCH1 (LIM and calponin homology domains 1)
- MAF (MAF bZIP transcription factor)
- MAFF (MAF bZIP transcription factor F)
- MBNL2 (muscleblind like splicing regulator 2)
- MYBL1 (MYB proto-oncogene like 1)
- MYOF (myoferlin)
- NEK2 (NIMA related kinase 2)
- NMI (N-myc and STAT interactor)
- PFKP (phosphofructokinase, platelet)
- PKM (pyruvate kinase M1/2)
- PLAC8 (placenta associated 8)
- PRKCD (protein kinase C delta)
- PSCA (prostate stem cell antigen)
- PSMB8 (proteasome 20S subunit beta 8)
- PTPRM (protein tyrosine phosphatase receptor type M)
- S100A2 (S100 calcium binding protein A2)
- S100A7 (S100 calcium binding protein A7)
- SKIC8 (SKI8 subunit of superkiller complex)
- SLPI (secretory leukocyte peptidase inhibitor)
- SORD (sorbitol dehydrogenase)
- SOX9 (SRY-box transcription factor 9)
- SPOCK1 (SPARC (osteonectin), cwcv and kazal like domains proteoglycan 1)
- TLE4 (TLE family member 4, transcriptional corepressor)
- TOP2A (DNA topoisomerase II alpha)
- TPM1 (tropomyosin 1)
- YBX3 (Y-box binding protein 3)

Gene list: LJP006 BT20 24H-HG-6-64-01-10
